Organism: Homo sapiens
Source: Enrichr library LINCS L1000 Chem Pert
Set type: genes differentially expressed after treatment with a drug or compound
Resource: https://clue.io/

Up-regulated or higher (82):
CAPRIN1 AMZ2 FEV CCNF BSPRY LYRM1 CACFD1 SYNGR3 CENPM HSP90B1 GRWD1 USP14 CASKIN2 C6orf62 HOMER2 PTK2B ANAPC5 ALDOB DNAJA3 EP300 ICAM3 ST3GAL6 CCR3 ACTL7A AGPAT2
DGCR11 FN1 NPBWR2 EPS8 RNF34 NR2F6 ERGIC3 ADRB3 PNLIPRP2 ABCA1 CEP97 RARB GGCX FDFT1 ZNF586 NOC2L XPNPEP2 IFNA2 HDC DTL CD81 ANKRD12 RAC2 LHPP PHGDH
PMPCA ALDH6A1 H2AC11 ACAA2 ERLIN1 GJB5 CLN3 ATP6V1C1 ALDH3A1 BNC2 DICER1 AMT HADHA B3GALT1 TMEM258 AHSA1 CDHR1 OR10J1 DEXI ITGB3 VAMP2 TNK2 BTN3A3 SH3BP5 PROS1
C6orf47 SMC1A DPM2 C11ORF48 AASS APBB2 PMP22

Down-regulated or lower (28):
SYNRG, LRPAP1, AURKA, MAPKAPK2, PPIA, COPS7B, ALDH9A1, IGF2R, DUSP3, ALDOA, NUS1P3, KSR1, ENOPH1, TGM1, DPT, GINS2, RECK, EYA2, CCNC, DPF2, PLEKHH3, NRXN2, CLEC1B, KCNJ12, CPSF7,
GLO1, CHML, PDE4DIP

Gene set: CPC007 HT29 6H-BRD-K39345836-10.0
